CRCGN010_HEPG2_24H:I01
Homo sapiens, Harmonizome dataset Carcinogenome Chemical Perturbation Carcinogenicity Signatures

(4-chloro-2-methylphenoxy)acetic acid 21.75 um perturbation at 24 h in HEPG2 (Carcinogenome)

Set type: small molecule perturbation
Association: gene-small molecule perturbation associations by differential expression of gene following small molecule perturbation
Measurement: gene expression by L1000 assay

Increased expression (22):
- PMM2 (phosphomannomutase 2)
- MLLT11 (MLLT11 transcription factor 7 cofactor)
- RPP38 (ribonuclease P/MRP subunit p38)
- ATP11B (ATPase phospholipid transporting 11B (putative))
- CYCS (cytochrome c, somatic)
- CSK (C-terminal Src kinase)
- STK10 (serine/threonine kinase 10)
- MEST (mesoderm specific transcript)
- PACSIN3 (protein kinase C and casein kinase substrate in neurons 3)
- ETS1 (ETS proto-oncogene 1, transcription factor)
- NMU (neuromedin U)
- HSPA8 (heat shock protein family A (Hsp70) member 8)
- PSMB8 (proteasome 20S subunit beta 8)
- JADE2 (jade family PHD finger 2)
- DCUN1D4 (defective in cullin neddylation 1 domain containing 4)
- DIPK1A (divergent protein kinase domain 1A)
- HPRT1 (hypoxanthine phosphoribosyltransferase 1)
- CUL1 (cullin 1)
- PLSCR3 (phospholipid scramblase 3)
- GPATCH8 (G-patch domain containing 8)
- GADD45A (growth arrest and DNA damage inducible alpha)
- CCNF (cyclin F)

Decreased expression (26):
ST6GALNAC2, CCNB2, HMGCS1, OXA1L, VAT1, RNF167, LDHD, IARS2, SLC35F2, IDH1, FBXL12, ZNF586, PPP2R5E, SCCPDH, NRIP1, WASHC4, CCDC106, SPACA9, TLR4, PPEF1, HYOU1, SLCO1C1, CCT5, DKK4, RXRG,
CYB5R1
